Gene set: CPC003 VCAP 24H-way 170523-10.0
Species: Homo sapiens
Database: Enrichr library LINCS L1000 Chem Pert
Set type: genes differentially expressed after treatment with a drug or compound
Resource: https://clue.io/

Up-regulated or higher (94):
AASS, ABI2, ACTL7A, ADCY2, ADH5, ALOX5AP, ANKRD12, APOE, ARID4B, ARL6IP4, ASMTL, BRD3OS, BTF3P11, C2CD5, C5, CA14, CA3, CBFA2T2, CBLL1, CCKBR, CCND2, CDC16, CDHR1, CDK18, CEP76,
COCH, CPD, CRTAP, CTRL, CYBB, CYLD, CYP2A7, DHX38, DIMT1, DOCK9, DOP1A, DSG2, DYNC2LI1, EHD2, EIF1AX, EPB41L2, ERLIN1, FBLN1, FZD2, GABRG2, GAPDH, GHR, GLRX, GUF1, HSD17B11,
HSPA1L, HTR5A, IDUA, IGF1R, IGF2R, IGFALS, IL6ST, ILK, JMJD7, JPT2, JUN, KAZN, KCNJ12, KCNS1, KDM4A, LAGE3, MAGOHB, MAP4, MARS1, MEAK7, MVB12B, NFKBIB, NKAPD1, NPR2, NRF1,
PATJ, PDK3, PLCE1, POU3F2, PSG3, PTK2B, RBM15B, SNHG20, SPICE1, TAF4, TAPBPL, TCP11L1, TGFB2, TM9SF2, TNFRSF11B, ZNF132, ZNF512B, ZNF821, ZNF83

Down-regulated or lower (66):
- ADRB2 (adrenoceptor beta 2)
- ZSCAN5A (zinc finger and SCAN domain containing 5A)
- BCL7A (BAF chromatin remodeling complex subunit BCL7A)
- DHDDS (dehydrodolichyl diphosphate synthase subunit)
- CDK10 (cyclin dependent kinase 10)
- CDX1 (caudal type homeobox 1)
- SBSPON (somatomedin B and thrombospondin type 1 domain containing)
- C1QBP (complement C1q binding protein)
- HTRA1 (HtrA serine peptidase 1)
- GART (phosphoribosylglycinamide formyltransferase, phosphoribosylglycinamide synthetase, phosphoribosylaminoimidazole synthetase)
- HAUS5 (HAUS augmin like complex subunit 5)
- FGFR2 (fibroblast growth factor receptor 2)
- GINS2 (GINS complex subunit 2)
- BCL2L10 (BCL2 like 10)
- NPC1 (NPC intracellular cholesterol transporter 1)
- CABIN1 (calcineurin binding protein 1)
- CFLAR (CASP8 and FADD like apoptosis regulator)
- ATP2B1 (ATPase plasma membrane Ca2+ transporting 1)
- FN1 (fibronectin 1)
- CD24 (CD24 molecule)
- HRH3 (histamine receptor H3)
- CNOT6 (CCR4-NOT transcription complex subunit 6)
- NIT1 (nitrilase 1)
- ZSCAN2 (zinc finger and SCAN domain containing 2)
- PRKACA (protein kinase cAMP-activated catalytic subunit alpha)
- CCL5 (C-C motif chemokine ligand 5)
- CCNH (cyclin H)
- AKIRIN2-AS1
- EXTL1 (exostosin like glycosyltransferase 1)
- EHMT1 (euchromatic histone lysine methyltransferase 1)
- IGFBP1 (insulin like growth factor binding protein 1)
- ADAM20 (ADAM metallopeptidase domain 20)
- ADGRE5 (adhesion G protein-coupled receptor E5)
- CRIPT (CXXC repeat containing interactor of PDZ3 domain)
- CLEC7A (C-type lectin domain containing 7A)
- COL6A1 (collagen type VI alpha 1 chain)
- ECEL1 (endothelin converting enzyme like 1)
- APBB2 (amyloid beta precursor protein binding family B member 2)
- EIF5A (eukaryotic translation initiation factor 5A)
- DLGAP1 (DLG associated protein 1)
- CEP135 (centrosomal protein 135)
- ZSWIM1 (zinc finger SWIM-type containing 1)
- ESRP2 (epithelial splicing regulatory protein 2)
- FBXO9 (F-box protein 9)
- ZSCAN18 (zinc finger and SCAN domain containing 18)
- DAXX (death domain associated protein)
- ELL (elongation factor for RNA polymerase II)
- DTNA (dystrobrevin alpha)
- EAF2 (ELL associated factor 2)
- PPIG (peptidylprolyl isomerase G)
- EFCAB14 (EF-hand calcium binding domain 14)
- ABHD2 (abhydrolase domain containing 2, acylglycerol lipase)
- NPAS2 (neuronal PAS domain protein 2)
- NRCAM (neuronal cell adhesion molecule)
- AGTR2 (angiotensin II receptor type 2)
- SESN1 (sestrin 1)
- CLN3 (CLN3 lysosomal/endosomal transmembrane protein, battenin)
- PUS7L (pseudouridine synthase 7 like)
- GM2A (ganglioside GM2 activator)
- ASMT (acetylserotonin O-methyltransferase)
- HTR3A (5-hydroxytryptamine receptor 3A)
- EVA1B (eva-1 homolog B)
- PPP1R17 (protein phosphatase 1 regulatory subunit 17)
- BCAT1 (branched chain amino acid transaminase 1)
- ATP7A (ATPase copper transporting alpha)
- DPP6 (dipeptidyl peptidase like 6)
